# Goserelin (acetate)_NCI-H23

Organism: Homo sapiens
Source: Harmonizome dataset Tahoe Therapeutics Tahoe 100M Perturbation Atlas
Set type: drug perturbation
Association: gene-drug perturbation associations by differential expression of gene following drug perturbation
Measurement: gene expression by RNA-seq

Goserelin (acetate) perturbation in NCI-H23 cell line (Tahoe Therapeutics)

Increased expression (100):
AKAP12, HNRNPA2B1, HSP90AB1, YBX3, RPS3, GOLGB1, HSPA8, INTS6, RPS21, NPM1, RPL37, MDGA2, HOMER1, TPM2, RPL37A, RPS12, AEBP2, MCL1, RPL26, MYH9, TRA2A, HNRNPU, BRD2, DNAJC5, TPM3,
PTMA, GBE1, HSP90AA1, KCNMA1, ITPR2, APLP2, DST, MYL6, DNAJA1, KTN1, RPS4X, MACF1, PPP6R3, RPS2, RPL35A, IFI6, EIF5B, RPS29, SND1, RBM39, SCD, HNRNPM, PRELID2, MBD5, RPL36,
TPT1, EIF3A, VCP, ZSWIM6, AKAP9, PRPF40A, RPS17, RPS10, HNRNPA1, PMM2, YWHAB, RABGAP1L, NFE2L1, DSPP, PABPN1, TTC3, ASPH, GPATCH2L, RAB7A, SFTPA2, ATP5F1E, FUS, SERINC1, ASXL1, TLN1,
TMEM263, RPS8, CUL3, OGT, CCSER1, ZC3H13, ZCCHC7, RPS19, TOP1, SET, HNRNPH1, PDLIM5, SUPT6H, PRP4K, PDIA4, TPI1, HIVEP2, CAPRIN2, AGAP1, SH3GL1, RPL14, TRIM59, MYO6, SAMD4A, EIF4G3

Decreased expression (100):
GAPDH TXNRD1 PABPC1 EEF2 TFPI2 VIM PHLDA1 STAT1 RAD51B EGR1 PNPT1 POLR2A THSD4 IGF1R SRGAP1 IMMP2L TANC2 KDM2A ARID2 PHLDB2 STC1 LATS2 SYNE2 PKM TOP2A
HMGA2 ACTR2 NCAPD2 BMPR2 NUP155 OSMR PHIP EML4 NFE2L2 ADGRG6 RICTOR KPNA4 ZC3HAV1 ERO1A KPNB1 NF1 MIS18BP1 HMGA1 SMCHD1 BBX PCNX1 GATAD2B HP1BP3 GPHN ADAM9
ASH1L VDAC1 MKLN1 ZFR XPO1 HSP90B1 ITGB1 YWHAZ PRKDC SENP6 ATP5F1B MAP3K14 KMT2A MELK NABP1 PPP2R5E PHF21A RBPJ DIAPH3 DOCK3 NUP153 MMP12 PDE10A CCT4 SLC38A2
PGK1 TMEM165 RUSC2 SLC25A36 RNF38 BPTF BCAS3 PLEKHA5 TWF1 WASF2 MATR3 SMAD3 IL6ST KCMF1 CLDN1 TUBB DENND5B ZNFX1 BSG NUP58 BLTP2 TMPO ANXA5 TFDP2 ZBTB20
